Organism: Homo sapiens
Source: Harmonizome dataset LINCS L1000 CMAP CRISPR Knockout Consensus Signatures
Set type: gene perturbation
Association: gene-gene associations by differential expression of gene A following perturbation of gene B
Measurement: gene expression by L1000 assay

Increased expression (250):
MLLT11 BAMBI HSPA1A SCGB2A2 GABARAPL1 TUBB2A TUBB2B HMOX1 YPEL5 LTF MAP1LC3B AKR1C1 MIR22HG BAG3 CRYAB AKR1C2 NDRG1 PSAP UCHL1 ABCG1 QPCT FOXC1 PSMD2 HSPB8 PRKAR2B
SORBS1 GPR137B LGALS8 ADIPOQ CSRP2 FABP4 PIEZO2 SRGN PRDX2 GRN DHDDS DMTF1 DNAJB9 RCAN1 ADH1B PLAAT3 GLRX NVL IFRD1 BPHL CTSA ATP1A2 NARF CXCL14 TUBA4A
G0S2 DEGS1 BLVRB TUFT1 UFM1 TIMP4 DNAJB2 TTC39A TUBB6 PROM1 UFD1 GJA1 LXN CD55 S100P VAMP1 MFAP3L ABCA8 CCL5 SH3BGR CYB5R1 TMEM45A GLA CD59 ATG4A
SCPEP1 RAB9A ME1 WFS1 ATF3 GPX3 LCP1 FNBP1L ADM DSP RSRP1 CBR3 BLMH OFD1 ZIC1 STOM TAC1 LPIN1 SLC18A1 TOX3 PRDX1 ULK1 AKAP9 CDKN1A EMC3
LORICRIN SQSTM1 MATN2 HSPA6 TSLIG3A EPB41L3 AZGP1 ABHD4 LYPD3 NPC1 CXCL8 DST SLC39A8 MAN2B1 ACSL1 C3orf52 UBR4 LAMB1 CD14 NQO2 KDM3A AQP1 NRIP3 CLU PSMC2
BSDC1 CNOT4 SCGB1D2 PSMD1 DDIT3 ZNF394 BTG3 DHRS3 RABAC1 NEAT1 PSMA7 DNAJC6 GSTP1 ARAP2 PIN1 SH3BGRL3 WIPI1 WIF1 TSPAN13 DCN PPT2 TGFBR3 HBP1 PLIN1 POLR2D
MACO1 NEU1 MYO6 COCH SOD2 SOX10 PRP4K CDO1 CEMIP VASH2 ACOT13 LIN37 DLX2 CYFIP2 SECISBP2L ARG1 MKNK2 LEF1 NAP1L2 BPGM KRT14 TFDP2 BMERB1 UBB BNIP3L
OGA PRKRIP1 RSRC2 EIF2AK3 GOLGB1 MAPRE2 NR4A2 CDK2AP2 TMEM255A GNPTAB CLEC2B UCP2 GPC4 TMEM59 ZW10 IGHMBP2 NSFL1C ISCU TNFSF10 ACADVL PERP JMJD6 DAB2 PHF1 HOXB7
ATG2A NEBL MARCO PINK1 C1QB ATP6V0E1 CYB5R2 LAMC2 ELF5 PLTP ANXA7 XPNPEP1 ENGASE MBNL2 IL10RA ITGAV APOD SKP1 VCP CGA GALNT11 PLK3 PDHX ANXA1 SYNJ1
SPR CITED2 RABEP2 OLR1 MFAP2 TMEM41B HERPUD1 DNAJB6 PCOLCE2 AHCYL2 RIOK3 VAMP8 KCNK1 CTSD APOL2 IP6K2 PELI1 DNAJB4 SERPINB6 MTCH1 RUNX1 OAZ1 ECM1 TTC1 ATP6V1F

Decreased expression (249):
TIMM9, DLK1, LGALS13, NUCKS1, NEK2, MAGEA3, IGFBP2, CDC20, IARS2, DLGAP5, ANPEP, UBR7, ZNF318, UBE2C, HNMT, KRAS, PRKCB, APOA1, LY6E, CEP55, TSPYL5, NT5E, RXYLT1, TRIP13, PSRC1,
LSM5, ASPM, GALNT3, IMPDH2, PCK2, STAT1, CSTA, HMGB2, FGFR3, SH3BP4, GSTA1, SKP2, SHMT2, LMNB1, DPYD, PBK, APOLD1, CCNA2, CRIP1, CDK1, BUB1, SPRY1, ZWINT, COL1A2, KRT19,
CCNB2, FOXN3, KIF20A, DUT, CDKN3, CTNND1, MAD2L1, H1-0, PRC1, MAGEA12, RRS1, IRS1, CYCS, CAMKK2, ALCAM, PNMA1, GALC, IFITM1, PYCR1, SPRY2, LRIG1, FST, MSLN, FZD5, ADO,
HAUS4, SERPINA6, AK4, ZMIZ1, MELK, CHMP4A, TRIB2, SLC37A4, EML4, TYMS, ALDH1A1, ELOVL6, RMI1, MYO5C, STEAP1, LYN, H2AC25, GAS1, CSRP3, CPVL, FOXM1, REC8, CBX5, PRIM1, PCLAF,
TSPAN4, C2CD5, IFITM3, SEPTIN9, FABP6, COL15A1, AKAP1, APOA2, DUOX2, GNAQ, SPRR3, RANBP1, IPO5, RACGAP1, HGSNAT, ENTPD1, ZNF217, IGFBP4, MYB, RRAS2, GTSE1, GALE, APEX1, KIF4A, KLK10,
AGL, SUCLG2, PRPS2, TOP2A, NPM3, MTA1, ATXN10, GREB1, LGALS3BP, SMC2, ITPK1, LSM6, LGALS3, PEG3, ACTN1, THAP11, RXRA, IL1RAP, PBX1, GUCY1B1, RPA3, CENPF, CCNF, LAMC1, SNRPE,
SIGMAR1, GATM, DPY19L4, TIMELESS, TP53, POLE2, GINS1, TGFB1I1, ASGR2, ZDHHC4, HEATR1, CDCA4, LGALS2, HMMR, RBM3, EPAS1, GBP1, IGF2BP3, SEPHS1, CDH11, NSMAF, SOX11, MXRA7, HELLS, SCAND1,
TRMT5, STC2, TBL1X, CCDC92, NLRP2, NUDT1, IFITM2, BIRC5, CLEC11A, NOTCH3, SOBP, EFNB2, NDUFB1, NACC2, ENPP2, CNDP2, PENK, FAM216A, ISYNA1, KRT13, AFP, BCL2, COL3A1, MGAT2, SERPINF1,
CRIP2, APOB, SNAI2, KIF18B, SLC39A4, OAS2, UPF3A, SET, ATAD2, DDAH1, MID1IP1, SF3A2, ERH, RFC3, ZNF580, MRPL19, VCAM1, BCAT2, WEE1, NDC80, ABAT, SINHCAF, LMNB2, APOM, TMEM185B,
SOCS1, POLD2, COG2, SLC25A13, RPS4Y1, OLFML2A, E2F5, ECI1, KANK2, MSH6, GMPR2, TK1, RNPS1, SOX17, APOC3, NDC1, RRAGA, ALDH3A1, MRPL12, APOBEC3B, MTHFD1, TMEM267, RC3H2, MCM4

Gene set: PSMB5
proteasome (prosome, macropain) subunit, beta type, 5. The proteasome is a multicatalytic proteinase complex with a highly ordered ring-shaped 20S core structure. The core structure is composed of 4 rings of 28 non-identical subunits; 2 rings are composed of 7 alpha subunits and 2 rings are composed of 7 beta subunits. Proteasomes are distributed throughout eukaryotic cells at a high concentration and cleave peptides in an ATP/ubiquitin-dependent process in a non-lysosomal pathway. An essential function of a modified proteasome, the immunoproteasome, is the processing of class I MHC peptides. This gene encodes a member of the proteasome B-type family, also known as the T1B family, that is a 20S core beta subunit in the proteasome. This catalytic subunit is not present in the immunoproteasome and is replaced by catalytic subunit 3i (proteasome beta 8 subunit). Multiple transcript variants encoding different isoforms have been found for this gene. [provided by RefSeq, Jan 2009] (NCBI Entrez Gene Database, 5693)
Link: https://ncbi.nlm.nih.gov/gene/5693
